Organism: Homo sapiens
Source: Enrichr library LINCS L1000 Chem Pert
Set type: genes differentially expressed after treatment with a drug or compound
Resource: https://clue.io/

Up-regulated or higher (77):
- ADH5 (alcohol dehydrogenase 5 (class III), chi polypeptide)
- ABCA1 (ATP binding cassette subfamily A member 1)
- CNMD (chondromodulin)
- LOXL1 (lysyl oxidase like 1)
- ITGA4 (integrin subunit alpha 4)
- ZBTB35 (zinc finger and BTB domain containing 35)
- ARHGAP19 (Rho GTPase activating protein 19)
- TBC1D1 (TBC1 domain family member 1)
- CD164 (CD164 molecule)
- TAFAZZIN (tafazzin, phospholipid-lysophospholipid transacylase)
- SYNGR3 (synaptogyrin 3)
- TANC2 (tetratricopeptide repeat, ankyrin repeat and coiled-coil containing 2)
- HUS1 (HUS1 checkpoint clamp component)
- CNTNAP2 (contactin associated protein 2)
- CPA4 (carboxypeptidase A4)
- CTRB2 (chymotrypsinogen B2)
- SLC27A3 (solute carrier family 27 member 3)
- ERG (ETS transcription factor ERG)
- YTHDF2 (YTH N6-methyladenosine RNA binding protein F2)
- TM2D3 (TM2 domain containing 3)
- NRL (neural retina leucine zipper)
- ASMTL (acetylserotonin O-methyltransferase like)
- LDHA (lactate dehydrogenase A)
- IFNGR1 (interferon gamma receptor 1)
- TP53 (tumor protein p53)
- TALDO1 (transaldolase 1)
- ERLIN1 (ER lipid raft associated 1)
- ABR (ABR activator of RhoGEF and GTPase)
- ASRGL1 (asparaginase and isoaspartyl peptidase 1)
- CROCC (ciliary rootlet coiled-coil, rootletin)
- CCKAR (cholecystokinin A receptor)
- ARIH2 (ariadne RBR E3 ubiquitin protein ligase 2)
- HCG4B (HLA complex group 4B)
- ATP2B1 (ATPase plasma membrane Ca2+ transporting 1)
- PRPF4 (pre-mRNA splicing tri-snRNP complex factor PRPF4)
- MAGEB2 (MAGE family member B2)
- EDA (ectodysplasin A)
- CRTAP (cartilage associated protein)
- GMFB (glia maturation factor beta)
- DBH (dopamine beta-hydroxylase)
- POLD4 (DNA polymerase delta 4, accessory subunit)
- SNCA (synuclein alpha)
- SMC1A (structural maintenance of chromosomes 1A)
- WASHC3 (WASH complex subunit 3)
- KLK8 (kallikrein related peptidase 8)
- CAPZA2 (capping actin protein of muscle Z-line subunit alpha 2)
- PROS1 (protein S)
- AMZ2 (archaelysin family metallopeptidase 2)
- BBS4 (Bardet-Biedl syndrome 4)
- PPP2R5D (protein phosphatase 2 regulatory subunit B'delta)
- ELAVL1 (ELAV like RNA binding protein 1)
- DYRK1B (dual specificity tyrosine phosphorylation regulated kinase 1B)
- CEP97 (centrosomal protein 97)
- FAM149B1 (family with sequence similarity 149 member B1)
- GAPDH (glyceraldehyde-3-phosphate dehydrogenase)
- ANKRD12 (ankyrin repeat domain 12)
- CDHR1 (cadherin related family member 1)
- BNC2 (basonuclin zinc finger protein 2)
- GFI1 (growth factor independent 1 transcriptional repressor)
- CBLL1 (Cbl proto-oncogene like 1)
- L1CAM (L1 cell adhesion molecule)
- C1orf56 (chromosome 1 open reading frame 56)
- UMPS (uridine monophosphate synthetase)
- CD81 (CD81 molecule)
- PTK2B (protein tyrosine kinase 2 beta)
- CYP2W1 (cytochrome P450 family 2 subfamily W member 1)
- AKT1 (AKT serine/threonine kinase 1)
- ADRA1A (adrenoceptor alpha 1A)
- HUNK (hormonally up-regulated Neu-associated kinase)
- PHKB (phosphorylase kinase regulatory subunit beta)
- PKP3 (plakophilin 3)
- EP300 (EP300 lysine acetyltransferase)
- TMEM258 (transmembrane protein 258)
- CREB1 (cAMP responsive element binding protein 1)
- ALDOB (aldolase, fructose-bisphosphate B)
- CDKN2D (cyclin dependent kinase inhibitor 2D)
- CRBN (cereblon)

Down-regulated or lower (85):
IL12A, ATP6V1D, HAUS7, AKR1C1, PLEKHH3, ESRRA, CALU, FUT9, EI24, LSR, EID1, DKK3, ACSBG1, ATF1, AIPL1, CDK10, FAM13A, CACNA1I, CTRL, ARHGAP33, CABIN1, IQGAP1, DUSP3, ADGRB3, PDE4DIP,
PSME1, CIAO3, AP2B1, ODR4, SHC1, HNRNPH3, GPR161, ANAPC5, GATA3, AURKA, COPE, PHGDH, HFE, LBR, HBB, MAP3K12, ALDH7A1, P4HA2, HAX1, GZMB, MAPKAPK2, CRYBB1, SLC5A6, EPRS1, ASF1B,
ECEL1, AP5Z1, NRIP3, KIFBP, ALPL, RAB27A, PPP2R5B, IDH3G, DGCR6L, HCN2, RETREG2, CD3E, AOAH, ANKRD36BP2, BCAT1, CAMLG, BABAM2, TRIM2, FERMT2, CAPN3, DYNLL1, ZDHHC6, IQGAP2, GLP1R, NR1H2,
CTSD, AMPH, FYN, CAPZB, ACOX1, PPIL2, CNOT7, CEP85, CLN3, CES3

Set: CPC007 PC3 24H-k784-3187-10.0
